LJP008 PC3 24H-CGP-60474-0.04
Homo sapiens, Enrichr library LINCS L1000 Chem Pert

Set type: genes differentially expressed after treatment with a drug or compound
Resource: https://clue.io/

Up-regulated or higher (161):
MT1F, PTGS1, SDF4, SLC6A8, TMSB15A, FAM162A, AKAP12, PLK2, F12, TXNIP, HOXA10, COXFA4, SYBU, FRY, SHC1, CNN1, MYC, MYCL, CLU, RRAD, PIK3R1, CYP1A1, BSCL2, VEGFA, CALD1,
CTSS, CHMP1B, MT1E, DUSP14, TMEM259, TGFA, TENT5A, CLIC4, HMOX1, CXADR, STC1, NTS, ENPEP, TGFB1, TIPARP, NR4A1, GRN, MXRA7, LOX, ENPP1, IFT57, PDK4, MARCHF1, CCNA1, TMT1A,
SH3GLB2, HLA-DPA1, SPEN, H1-2, ADAMTS1, CLDN3, IGFBP3, TSPAN1, MCFD2, CCDC81, SNX10, CPVL, EIF5A, GPX4, GPNMB, FOSB, PRKAR2B, LAMP3, FOSL2, ZNF331, BHMT2, CADM1, PERP, NUCB1, ASS1,
TSPAN6, CD47, MET, PCOLCE2, MCTP1, HLA-DPB1, ZDHHC4, FOLR1, LSP1, DCLK1, NMU, FHL1, SEL1L3, MAFF, ADH1B, JUND, BBLN, MBP, EPB41L3, NR4A2, ICAM1, AP3S1, EGR1, IFI30, GDE1,
IFI44L, SYT1, COL11A1, RETREG1, PRPF4, CXCL10, NR1H2, IGFBP2, ZBTB18, PECAM1, PSENEN, ALDH5A1, ACKR3, HLA-DQA1, HEXB, IFITM1, DSE, PYCARD, PDZK1, GATAD1, IL1R1, COXFA4L2, ISYNA1, NR4A3, CCN2,
CCL8, TGFBI, SLC39A6, IDS, CBS, SCD5, OVGP1, UQCRQ, ALDOA, AMOTL2, SHMT2, RABGAP1L, ITPR1, CKB, LOC339290, NFIL3, ENO2, LRBA, TCFL5, CDKN1B, APOLD1, MXI1, CDH6, PLD3, TXN,
TOMM20, BANK1, HBEGF, NAPA, TPP1, CLEC4A, ATF3, GPR183, LAMP2, PRKCI, EMP1

Down-regulated or lower (145):
- ABCF3 (ATP binding cassette subfamily F member 3)
- AHNAK2 (AHNAK nucleoprotein 2)
- AKR1B10 (aldo-keto reductase family 1 member B10)
- ALDOB (aldolase, fructose-bisphosphate B)
- ARMCX6 (armadillo repeat containing X-linked 6)
- ATAD2 (ATPase family AAA domain containing 2)
- ATP1B1 (ATPase Na+/K+ transporting subunit beta 1)
- AURKA (aurora kinase A)
- CA12 (carbonic anhydrase 12)
- CAB39 (calcium binding protein 39)
- CALM1 (calmodulin 1)
- CALML3 (calmodulin like 3)
- CASP7 (caspase 7)
- CBR3 (carbonyl reductase 3)
- CCNB2 (cyclin B2)
- CD164 (CD164 molecule)
- CDC20 (cell division cycle 20)
- CDC25B (cell division cycle 25B)
- CDK1 (cyclin dependent kinase 1)
- CDKN3 (cyclin dependent kinase inhibitor 3)
- CEACAM1 (CEA cell adhesion molecule 1)
- CEACAM5 (CEA cell adhesion molecule 5)
- CENPA (centromere protein A)
- CHI3L1 (chitinase 3 like 1)
- CHIT1 (chitinase 1)
- CHORDC1 (cysteine and histidine rich domain containing 1)
- COL3A1 (collagen type III alpha 1 chain)
- COL5A1 (collagen type V alpha 1 chain)
- CPA3 (carboxypeptidase A3)
- CSE1L (chromosome segregation 1 like)
- CTSE (cathepsin E)
- CX3CR1 (C-X3-C motif chemokine receptor 1)
- CXCL5 (C-X-C motif chemokine ligand 5)
- DCN (decorin)
- DLGAP5 (DLG associated protein 5)
- DNAJB1 (DnaJ heat shock protein family (Hsp40) member B1)
- ECD (ecdysoneless cell cycle regulator)
- EIF5 (eukaryotic translation initiation factor 5)
- EMP2 (epithelial membrane protein 2)
- FERMT1 (FERM domain containing kindlin 1)
- GCH1 (GTP cyclohydrolase 1)
- GINS1 (GINS complex subunit 1)
- GPX2 (glutathione peroxidase 2)
- H2AX (H2A.X variant histone)
- HMGB1 (high mobility group box 1)
- HP (haptoglobin)
- HPGD (15-hydroxyprostaglandin dehydrogenase)
- HSD17B2 (hydroxysteroid 17-beta dehydrogenase 2)
- HSPH1 (heat shock protein family H (Hsp110) member 1)
- IDH3B (isocitrate dehydrogenase (NAD(+)) 3 non-catalytic subunit beta)
- IGHM (immunoglobulin heavy constant mu)
- IGL (immunoglobulin lambda locus)
- IGLJ3 (immunoglobulin lambda joining 3)
- IST1 (IST1 factor associated with ESCRT-III)
- ITPKB (inositol-trisphosphate 3-kinase B)
- IVNS1ABP (influenza virus NS1A binding protein)
- KANK2 (KN motif and ankyrin repeat domains 2)
- KLHDC2 (kelch domain containing 2)
- KLK6 (kallikrein related peptidase 6)
- KRT14 (keratin 14)
- KRT15 (keratin 15)
- KRT6A (keratin 6A)
- KRT6B (keratin 6B)
- KRT81 (keratin 81)
- LDLR (low density lipoprotein receptor)
- LTF (lactotransferrin)
- LUM (lumican)
- LY6D (lymphocyte antigen 6 family member D)
- MALL (mal, T cell differentiation protein like)
- MAP4K4 (mitogen-activated protein kinase kinase kinase kinase 4)
- MARCKS (myristoylated alanine rich protein kinase C substrate)
- MARCKSL1 (MARCKS like 1)
- MBNL1 (muscleblind like splicing regulator 1)
- MELK (maternal embryonic leucine zipper kinase)
- MKNK2 (MAPK interacting serine/threonine kinase 2)
- MRPS2 (mitochondrial ribosomal protein S2)
- MTERF3 (mitochondrial transcription termination factor 3)
- MUC5B (mucin 5B, oligomeric mucus/gel-forming)
- NMI (N-myc and STAT interactor)
- NOL11 (nucleolar protein 11)
- NOP56 (NOP56 ribonucleoprotein)
- NSFL1C (NSFL1 cofactor)
- NUP62 (nucleoporin 62)
- PACSIN3 (protein kinase C and casein kinase substrate in neurons 3)
- PAEP (progestagen associated endometrial protein)
- PCDH9 (protocadherin 9)
- PCLAF (PCNA clamp associated factor)
- PCNA (proliferating cell nuclear antigen)
- PDZRN3 (PDZ domain containing ring finger 3)
- PI3 (peptidase inhibitor 3)
- PKP1 (plakophilin 1)
- PLIN2 (perilipin 2)
- PLK1 (polo like kinase 1)
- PNP (purine nucleoside phosphorylase)
- POLE2 (DNA polymerase epsilon 2, accessory subunit)
- POSTN (periostin)
- PSMG1 (proteasome assembly chaperone 1)
- PUF60 (poly(U) binding splicing factor 60)
- RAE1 (ribonucleic acid export 1)
- RFC3 (replication factor C subunit 3)
- RGS2 (regulator of G protein signaling 2)
- RIN2 (Ras and Rab interactor 2)
- RNPS1 (RNA binding protein with serine rich domain 1)
- RTRAF (RNA transcription, translation and transport factor)
- S100A7 (S100 calcium binding protein A7)
- S100A8 (S100 calcium binding protein A8)
- S100A9 (S100 calcium binding protein A9)
- SERPINB5 (serpin family B member 5)
- SFN (stratifin)
- SLC24A3 (solute carrier family 24 member 3)
- SLC5A3 (solute carrier family 5 member 3)
- SMC4 (structural maintenance of chromosomes 4)
- SNRPB (small nuclear ribonucleoprotein polypeptides B and B1)
- SNRPB2 (small nuclear ribonucleoprotein polypeptide B2)
- SNX5 (sorting nexin 5)
- SPINK1 (serine peptidase inhibitor Kazal type 1)
- SPRR1A (small proline rich protein 1A)
- SPRR1B (small proline rich protein 1B)
- SRGN (serglycin)
- ST6GAL1 (ST6 beta-galactoside alpha-2,6-sialyltransferase 1)
- STEAP1 (STEAP family member 1)
- SUV39H1 (SUV39H1 histone lysine methyltransferase)
- TCN1 (transcobalamin 1)
- TFAP2C (transcription factor AP-2 gamma)
- TGFBR2 (transforming growth factor beta receptor 2)
- TLE1 (TLE family member 1, transcriptional corepressor)
- TM4SF1 (transmembrane 4 L six family member 1)
- TMEM97 (transmembrane protein 97)
- TOB1 (transducer of ERBB2, 1)
- TPX2 (TPX2 microtubule nucleation factor)
- TRAPPC3 (trafficking protein particle complex subunit 3)
- TUBA4A (tubulin alpha 4a)
- TUBB2A (tubulin beta 2A class IIa)
- TXLNA (taxilin alpha)
- UBE2C (ubiquitin conjugating enzyme E2 C)
- UBE2I (ubiquitin conjugating enzyme E2 I)
- USP1 (ubiquitin specific peptidase 1)
- USP22 (ubiquitin specific peptidase 22)
- USP7 (ubiquitin specific peptidase 7)
- VGLL4 (vestigial like family member 4)
- VPS28 (VPS28 subunit of ESCRT-I)
- WIPF1 (WAS/WASL interacting protein family member 1)
- XPO7 (exportin 7)
- ZMYM2 (zinc finger MYM-type containing 2)
- ZNF185 (zinc finger protein 185 with LIM domain)
